Orientia tsutsugamushi_human_monocyte-derived dendritic cells_GSE49016_microbe:292
Homo sapiens, Enrichr library Microbe Perturbations from GEO

Study: GSE49016
Set type: genes differentially expressed after infection
Resource: http://www.ncbi.nlm.nih.gov/geo/

Up-regulated or higher (460):
ABTB2, ABTB3, ACTN2, ADAD2, ADM, ADORA2A, AFAP1, AIM2, ALX1, AMIGO2, AMOTL2, ANKRD1, ANO5, ANXA2R, APOBEC3G, APOL3, ARC, AREG, ARID5B, ARL4A, ARL5B, ARMCX1, ATF3, BAMBI, BATF2,
BCL2A1, BIRC3, BLZF1, BMP2, BPIFB4, BRIP1, C11orf96, C1orf21, C21orf91, C4orf46, C6orf141, CALHM6, CAPSL, CARINH, CCDC140, CCL1, CCL19, CCL2, CCL20, CCL3, CCL3L3, CCL4, CCL8, CCM2L, CCN2,
CCNA1, CCNB1, CD38, CD69, CD70, CD80, CDKN2B, CFAP58-DT, CGAS, CLCF1, CLDN14, CLEC4E, CNKSR3, CNN1, COX6A1, CP, CSF2, CSF3, CSRNP1, CSRP2, CXCL1, CXCL10, CXCL11, CXCL2, CXCL3,
CXCL8, CXCL9, CYP19A1, CYP1A1, CYP27B1, DCP1A, DCX, DDX43, DDX60, DDX60L, DEFB1, DHX58, DIRAS2, DLGAP1-AS4, DNAJB4, DNAJB8, DNAJC6, DPYSL3, DRC1, DSP, DTX3L, DUSP1, DUSP5, DUSP6, DYRK3,
E2F7, EBI3, EDN1, EFNA5, EGR1, EGR3, EGR4, EHD1, EID3, ELOVL7, ENTHD1, EPSTI1, EREG, ERV3-2, ETV7, EXOC3L1, EXT1, F3, FAM124A, FAM167A-AS1, FAM177A1, FAM184A, FAP, FCAR, FEM1C,
FERMT2, FGFBP1, FLJ13224, FLJ32742, FLJ32790, FOSB, FOXA1, FOXF1, FRMD7, FUT4, FXYD2, FZD4, FZD5, GADD45A, GALNT14, GALNT3, GAREM1, GARIN4, GATA6, GBP1, GBP4, GBP5, GBP7, GCH1, GCLM,
GCNT4, GEM, GFPT2, GJA1, GJA4, GNA13, GNG11, GPC3, GPR132, GPR161, GPR180, GPR84, GPRC5A, GRAMD1A, GRAMD2B, GREM1, GTF2B, GUCY1A1, GUCY1B1, H3C14, H4C1, HCAR2, HCAR3, HDX, HEATR9,
HERC5, HES4, HESX1, HEY1, HIP1R, HIVEP2, HOXC9, HSPA2, IDO1, IFI44, IFIH1, IFIT1, IFIT2, IFIT3, IFIT5, IFITM1, IFNA16, IFNA4, IFNA5, IFNA6, IFNA8, IFNB1, IFNE, IFNL1, IFNL2,
IFNL3, IFT56, IGF2BP3, IL10, IL12A, IL12B, IL15, IL15RA, IL1A, IL1B, IL23A, IL2RA, IL32, IL36G, IL36RN, IL6, INHBA, INSIG1, INSRR, IRAK2, IRF1, IRF7, IRF8, IRX5, ISG15,
ITGA1, ITGA2, ITGB8, ITIH4, JAG1, KANK1, KCNA3, KCNS3, KIAA0040, KIAA0408, KITLG, KRTCAP3, LAG3, LAMA3, LINC00158, LINC01556, LINC01588, LOC100126784, LOC100505474, LOC100509814, LOC440934, LOC644135, LOC645195, LOC653581, LOC730101,
LPAR4, LRIG3, LRRC32, LY6K, MAK, MAML2, MAMLD1, MAP3K8, MASTL, MELK, MET, MFN1, MIR155HG, MIR1915HG, MN1, MROH5, MS4A14, MSX1, MUSTN1, MX1, N4BP3, NAMPT, NBN, NCOA7, NDC80,
NECTIN3, NEDD1, NEDD9, NEMP1, NEXN, NFKB1, NFKBIA, NFKBIZ, NOCT, NR4A2, NT5C3A, NTNG2, NUDT11, NUDT9P1, NUPR1, OAS1, OASL, OLR1, OR52K3P, OR8G1, OSR2, OTUD1, OVOL1, P2RX7, P3H2,
PALM2AKAP2, PANX1, PARP15, PBX4, PDE4B, PDGFRL, PELI1, PGAP1, PHACTR4, PI4K2B, PIK3R3, PLA1A, PLAT, PLEKHA4, PLEKHN1, PLK2, PLOD2, PLS3, PLSCR4, PMAIP1, PNPT1, PPA1, PPM1K, PPP1R15A, PPP1R15B,
PRAME, PRDM1, PRECSIT, PROK2, PRRG4, PRRT2, PRSS23, PTGER4, PTGS2, PTPRD, PTX3, RANBP3L, RASGEF1B, RGS1, RGS13, RGS9, RHCG, RHD, RHOB, RHOH, RIGI, RIPK1, RIPK2, RIPOR2, RND1,
RND3, RNF122, RNF144A, RNF144B, RNF19A, RNF43, RORB, RP2, RRAD, RRAS2, RSAD2, RTP4, SAGE1, SAMD9, SAMTOR, SAT1, SAV1, SCIN, SECTM1, SEMA3D, SERPINB2, SERPINB9, SFT2D2, SGIP1, SGMS2,
SGPP2, SH2D1B, SIAH2, SIX1, SKIDA1, SLAMF1, SLC25A28, SLC25A37, SLC2A6, SLC38A5, SLED1, SLFN5, SNAI1, SNHG15, SNX10, SOCS1, SOD2, SP8, SPAG1, SPRY1, SRD5A3-AS1, SSTR2, STAP1, STAT4, STK17A,
STX11, STX18-AS1, SWT1, SYNE3, SYNM, TAC3, TAGAP, TANK, TARP, TASL, TDRD7, TENT5A, TFPI2, TGM1, THBD, TIPARP, TLL2, TLR8-AS1, TM4SF1, TMEFF1, TMEM217, TMEM47, TMEM54, TNC, TNF,
TNFAIP3, TNFAIP6, TNFAIP8, TNFRSF4, TNFRSF9, TNFSF10, TNFSF15, TNFSF18, TNFSF9, TNIP3, TOR1B, TP63, TRAF1, TRAF3IP2, TRANK1, TRIL, TRIM21, TRIM5, TSC22D2, TSLP, UBXN2A, UGT2B7, USP12, USP18, VCPIP1,
VEGFC, WNT5A, XRN1, ZBP1, ZBTB32, ZBTB43, ZC3H12A, ZC3H12C, ZC3HAV1, ZNF503

Down-regulated or lower (140):
- ACSBG1 (acyl-CoA synthetase bubblegum family member 1)
- ADAM20 (ADAM metallopeptidase domain 20)
- ADORA3 (adenosine A3 receptor)
- AMIGO1 (adhesion molecule with Ig like domain 1)
- ANKRD20A12P (ankyrin repeat domain 20 family member A12, pseudogene)
- ANKRD20A9P (ankyrin repeat domain 20 family member A9, pseudogene)
- APOF (apolipoprotein F)
- ASH2L (ASH2 like, histone lysine methyltransferase complex subunit)
- AURKA (aurora kinase A)
- AURKB (aurora kinase B)
- BAIAP2-DT (BAIAP2 divergent transcript)
- C18ORF21
- CACNA2D3 (calcium voltage-gated channel auxiliary subunit alpha2delta 3)
- CAMKK1 (calcium/calmodulin dependent protein kinase kinase 1)
- CAPN2 (calpain 2)
- CASP12 (caspase 12 (gene/pseudogene))
- CCDC9B (coiled-coil domain containing 9B)
- CCR2 (C-C motif chemokine receptor 2)
- CD180 (CD180 molecule)
- CDR2 (cerebellar degeneration related protein 2)
- CDX4 (caudal type homeobox 4)
- CEBPA-DT (CEBPA divergent transcript)
- CIITA (class II major histocompatibility complex transactivator)
- CKLF (chemokine like factor)
- CLN8 (CLN8 transmembrane ER and ERGIC protein)
- CTAGE9 (CTAGE family member 9)
- CXCL17 (C-X-C motif chemokine ligand 17)
- CYB5R5 (cytochrome b5 reductase 5 (putative))
- DARS2 (aspartyl-tRNA synthetase 2, mitochondrial)
- DBP (D-box binding PAR bZIP transcription factor)
- DCLRE1A (DNA cross-link repair 1A)
- DHCR24 (24-dehydrocholesterol reductase)
- DNAAF2 (dynein axonemal assembly factor 2)
- DOCK1 (dedicator of cytokinesis 1)
- DOCK9 (dedicator of cytokinesis 9)
- DOK2 (docking protein 2)
- EFTUD2 (elongation factor Tu GTP binding domain containing 2)
- FAM78A (family with sequence similarity 78 member A)
- FBXO41 (F-box protein 41)
- FFAR4 (free fatty acid receptor 4)
- FLI1 (Fli-1 proto-oncogene, ETS transcription factor)
- FLJ37035
- FLJ40194 (uncharacterized FLJ40194)
- FOXQ1 (forkhead box Q1)
- FRMD4A (FERM domain containing 4A)
- FYCO1 (FYVE and coiled-coil domain autophagy adaptor 1)
- GBA1 (glucosylceramidase beta 1)
- GCNT3 (glucosaminyl (N-acetyl) transferase 3, mucin type)
- GPR65 (G protein-coupled receptor 65)
- GPR78 (G protein-coupled receptor 78)
- GPRC6A (G protein-coupled receptor class C group 6 member A)
- GSDME (gasdermin E)
- GUSBP3 (GUSB pseudogene 3)
- H1-1 (H1.1 linker histone, cluster member)
- HAB1
- HDHD5 (haloacid dehalogenase like hydrolase domain containing 5)
- HHEX (hematopoietically expressed homeobox)
- HHIP-AS1 (HHIP antisense RNA 1)
- HOTTIP (HOXA distal transcript antisense RNA)
- HSF5 (heat shock transcription factor 5)
- IER5L (immediate early response 5 like)
- IL10RB (interleukin 10 receptor subunit beta)
- IL16 (interleukin 16)
- IRAG2 (inositol 1,4,5-triphosphate receptor associated 2)
- ISL2 (ISL LIM homeobox 2)
- ITPKB (inositol-trisphosphate 3-kinase B)
- JAGN1 (jagunal vesicle mediated transporter 1)
- KCNE3 (potassium voltage-gated channel subfamily E regulatory subunit 3)
- KIF24 (kinesin family member 24)
- LHFPL3 (LHFPL tetraspan subfamily member 3)
- LINC00473 (long independently transcribed non-coding RNA 473)
- LINC01127 (long independently transcribed non-coding RNA 1127)
- LOC100272216
- LOC100507103
- LOC100507131
- LRRC25 (leucine rich repeat containing 25)
- MAL (mal, T cell differentiation protein (MAL blood group))
- MAOA (monoamine oxidase A)
- MCOLN1 (mucolipin TRP cation channel 1)
- MICOS10P1 (MICOS10 pseudogene 1)
- MID1IP1 (MID1 interacting protein 1)
- MIEF2 (mitochondrial elongation factor 2)
- MYORG (myogenesis regulating glycosidase)
- NCSTN (nicastrin)
- NDUFB10 (NADH:ubiquinone oxidoreductase subunit B10)
- NDUFS3 (NADH:ubiquinone oxidoreductase core subunit S3)
- NFATC3 (nuclear factor of activated T cells 3)
- NFE2 (nuclear factor, erythroid 2)
- NHS (NHS actin remodeling regulator)
- NIFK (nucleolar protein interacting with the FHA domain of MKI67)
- NKAIN3 (sodium/potassium transporting ATPase interacting 3)
- NLRC4 (NLR family CARD domain containing 4)
- NME5 (NME/NM23 family member 5)
- NUP37 (nucleoporin 37)
- P2RY14 (purinergic receptor P2Y14)
- P2RY8 (P2Y receptor family member 8)
- PEG10 (paternally expressed 10)
- PEG3-AS1 (PEG3 antisense RNA 1)
- PIGM (phosphatidylinositol glycan anchor biosynthesis class M)
- PIK3IP1 (phosphoinositide-3-kinase interacting protein 1)
- PLAU (plasminogen activator, urokinase)
- PLEK (pleckstrin)
- PNLIP (pancreatic lipase)
- PPM1M (protein phosphatase, Mg2+/Mn2+ dependent 1M)
- PRR11 (proline rich 11)
- PXT1 (peroxisomal testis enriched protein 1)
- RIMBP3 (RIMS binding protein 3)
- RNF166 (ring finger protein 166)
- RRS1 (regulator of ribosome synthesis 1)
- SAPCD1 (suppressor APC domain containing 1)
- SASH3 (SAM and SH3 domain containing 3)
- SH2D3C (SH2 domain containing 3C)
- SH3PXD2A (SH3 and PX domains 2A)
- SIM2 (SIM bHLH transcription factor 2)
- SIT1 (signaling threshold regulating transmembrane adaptor 1)
- SLA2 (Src like adaptor 2)
- SLC17A4 (solute carrier family 17 member 4)
- SLC1A5 (solute carrier family 1 member 5)
- SLC9C2 (solute carrier family 9 member C2 (putative))
- SOWAHD (sosondowah ankyrin repeat domain family member D)
- SPAG8 (sperm associated antigen 8)
- SPTAN1 (spectrin alpha, non-erythrocytic 1)
- ST6GALNAC5 (ST6 N-acetylgalactosaminide alpha-2,6-sialyltransferase 5)
- STK32C (serine/threonine kinase 32C)
- TBC1D14 (TBC1 domain family member 14)
- TEX36 (testis expressed 36)
- TIMM44 (translocase of inner mitochondrial membrane 44)
- TMEM186 (transmembrane protein 186)
- TMEM204 (transmembrane protein 204)
- TMEM223 (transmembrane protein 223)
- TMEM86A (transmembrane protein 86A)
- TPSD1 (tryptase delta 1)
- TRIM66 (tripartite motif containing 66)
- TTC9C (tetratricopeptide repeat domain 9C)
- TTLL4 (tubulin tyrosine ligase like 4)
- WNT5B (Wnt family member 5B)
- ZNF331 (zinc finger protein 331)
- ZNF540 (zinc finger protein 540)
- ZNF573 (zinc finger protein 573)
- ZNF589 (zinc finger protein 589)
